Organism: Homo sapiens
Source: Harmonizome dataset NIBR DRUG-seq U2OS MoA Box Gene Expression Profiles
Set type: drug perturbation
Association: gene-drug perturbation associations by differential expression of gene following drug perturbation
Measurement: gene expression by RNA-seq

Increased expression (361):
MMP9, ATP6V0B, HRNR, TIMP1, KISS1, TGM2, HMGA1, TNIP1, PSMD2, SIGLEC15, FKBP1A, CTSB, MMP1, PFN1, NFKBIA, PLAUR, UPP1, ID3, FOXD1, SELENOM, LAMC2, LINC02762, SPHK1, SRMS, SAA2,
RHOC, DDX41, CXCL8, SCG5, RANGAP1, CD59, HGS, ESM1, IL1A, CIB1, SERPINA1, IL32, ITGB5, PPP1R18, TIE1, TM4SF1, TMEM132E, SSR3, PRR9, MFSD2B, MVP, SDC4, EIF4EBP1, MYDGF, PLEC,
IL4I1, CSNK1E, ITPA, TRAP1, BOP1, MYEOV, BIK, ROBO4, SQSTM1, SPRR2D, GSTO1, ARHGAP22, CCL3, MPRIP, MT2A, FARSA, SMAGP, CD44, ALPL, EFHD2, CLTB, TMEM205, CCNI, CTSS, KCNMA1,
ADRM1, TRAF1, CXCL3, CLEC11A, ETV4, AUP1, RNASEK, CSF2, SNU13, PPIF, SEMA7A, IER3, IPO4, IL1B, ANTXR2, TPM2, TMEM158, CYB5R2, ARPC1B, TSPO, RELB, MT1H, PLAU, TSPAN4, SOD2,
ITGA2, PRELID1, MAP2K3, PPP1R15A, IL24, EIF3C, TMEM132A, NEDD4L, SHC1, ISG20, SH3BGRL3, ETNK2, SLC52A2, SAA2-SAA4, CD82, P4HB, ZNF593, QSOX1, FXYD5, RPS5, PI3, MAPKAPK3, SPNS1, TMEM208, SEC61A1,
SLAMF9, ATP5MC1, PFDN2, VPS25, KRT18, RPL18A, BCL2A1, AP2S1, MCRIP1, TMEM147, SF3B5, SCAMP3, SLC25A37, RNF145, NFKB2, GUK1, PSMG3, GMFG, AGTRAP, PPP1R14B, G0S2, FOSL1, LSM7, PLK3, NFKBIE,
MRPL12, RNASEH2A, RELT, ZNRD2, HLA-E, ADGRE1, DUS1L, MRPL41, GRAMD1B, NUDC, PPP6R1, TOMM34, PES1, PTRH1, PDE4DIP, CAPN2, C3, TMEM265, CSF3, COL13A1, EIF5AL1, CTPS1, EHBP1L1, TEX264, SYTL3,
NR4A3, MMP3, CD40, TMEM171, CFLAR, SH2D5, RPL31, TMEM109, LETM2, WWC1, OSBP2, RPL37A, RHOF, PPIB, OPTN, FMNL1, HLA-A, CASP4, PDLIM4, MAP7D1, FN1, AMDHD2, EDF1, MYH16, BIRC3,
DDX56, STOML2, SUPT5H, DRC4, GADD45GIP1, AMPD2, VEGFC, CLDN1, SSR4, FGF5, FKBP1C, CYP1A1, EEF1AKMT4, AREG, NLRP3, UBC, ITGA5, TPST1, TMEM52B, MRPS34, FAU, WDR45, ATP5F1D, AGO2, GALNT18,
SERINC3, MGLL, IFITM3, ERRFI1, OAZ1, LAMB3, CLMB, MT1X, TGFB1, MMP14, VGF, ZC3H12A, PSMB7, COL22A1, AVPI1, NDUFS7, FAM167A, STX1A, NCAPH2, EXT1, KLHL21, NPDC1, ANOS1, FAM50A, ZMPSTE24,
M6PR, DPM2, DHX37, SLC25A19, EXOSC4, DGKI, BCAP31, HHIP, PPY, GIT1, CCND3, ZDHHC5, RCSD1, ESRRA, HDAC5, UBA52, TMEM160, GPR176, TMOD1, KCNG1, MCL1, CTC1, MAPK12, CD68, CLIC1,
CYLD, HLA-B, PSMB3, PQBP1, PPAN-P2RY11, PIEZO1, ZNHIT1, STARD3, NUBP2, MFSD12, TIMM13, IRAK2, ARPC4-TTLL3, LRP10, RGL2, ENG, SYNJ2, PHC2, TRMU, PDZK1IP1, IMPDH1, NCLN, TNFRSF12A, DGAT1, TFE3,
PLPP2, PTGES3L-AARSD1, OSCAR, IKBKE, TPD52L2, SLC66A1, ANXA6, LTBR, NAA10, AOX1, ELOVL1, TAPBP, NME1, MBOAT7, GNG4, ZNF792, SLC27A4, FBXW5, RERGL, SLC39A13, CALR, PSMC4, SPRR2B, OAF, PSMD4,
RPS19BP1, MAFF, ST6GALNAC4, B3GALT6, DNMBP, IMP4, CANT1, MOK, PDCD11, GALE, RBM19, SRPX, TRIM56, SHISA5, TIMM50, SERPINB8, RFTN1, BAD, GRINA, CACNA2D4, ID1, TMEM200A, PXDN, RAC2, IDH3G,
ABHD2, PTPRH, TSPAN5, SRGAP1, PLEKHB2, SRPRB, MMP10, LAMA1, GOLT1A, TFPT, PTPRR

Decreased expression (394):
TPM1, TMSB4X, KRT17, CRYAB, CLPTM1L, PCLO, CPA4, KRT80, PDLIM1, MAGED1, S100A10, MDK, TMEM37, EDN2, CLU, TAGLN, MMP24, SLC12A7, FSTL1, SEMA3B, HAPLN1, HSPB1, RHOBTB3, FOXS1, CXCL14,
BMP4, VAMP5, TPT1, ACKR3, RAB7B, SELENOW, SNAPC1, GADD45B, GNAS, LAMA5, GSTM4, SSC4D, STMN1, TNNT2, SPARC, CALB2, MARCKSL1, LOXL1, LMCD1, ALOX5, AMPH, CLDN4, TUFT1, AP1M2, LOXL4,
COL16A1, PCLAF, GALNT17, FHL2, SMIM29, COL1A1, C1orf198, CD70, RPL13A, DAAM2, ENAH, FDXR, TNNI3, EEF1A1, FOLR2, AJUBA, ASS1, SUMO2, PDLIM2, NXN, DNAJB2, HCFC1R1, ALDH3B1, ACSS2, TUBB2B,
CNN3, CRYBG2, MINDY4, MPC2, C19orf33, CRABP2, GSN, FLOT1, RAB11FIP4, METRNL, RARG, TULP4, MAPK9, RNF187, REXO2, ARL3, PRAME, KRT75, PRKCA, F2R, RAB11FIP1, CNN1, TMEM45A, SYT17, GLS2,
NOTCH3, MYL9, ADGRG1, PAFAH1B3, ZNF260, FCGRT, FXYD6-FXYD2, SDR39U1, SERPINE1, HSPB2, IGFBP5, ERG28, SH3BP5, TMEM255A, ECH1, SDC2, TP53INP2, KCNMB4, EDIL3, HRCT1, RPS27L, FTL, ZKSCAN2, ZNF395, PARD6G,
TCP11L1, TENM3, TRIM16, GLIPR2, LONP1, GCC1, CDKN3, RPL3, NME4, PLCD1, RUNX2, ANXA10, DKK3, NREP, HPS4, RNF103-CHMP3, FRMD5, TUBB, CAVIN1, CDC42EP3, TXNRD2, TIAM2, CRLF1, SMPDL3B, ZNF280D,
KANK2, PFDN1, BIRC7, NEURL1B, ARL6IP1, CDK14, RPL5, KREMEN2, GALNT10, RHOB, TMSB15B, CALM3, ROGDI, HMGB2, NF2, SMARCD3, GNAZ, RAB15, TGFBI, KLF13, KDM4B, FKBP1B, TARDBP, PSRC1, TYMS,
PXMP2, IMPA2, LRRN1, CLIC3, ZXDB, PDXK, CPA5, NPC2, LDLRAD4, HNRNPD, GPX4, GGPS1, COMMD6, ST13, CA12, PHGDH, KIAA1671, TOMM7, NEK2, NDE1, OLFML3, SESN3, FUT1, NAGPA, CADM4,
THRA, CPE, CGB3, PKP2, GP6, TMEM200C, CDKN1C, IFT122, FDFT1, MTHFD2, LMBR1, SVBP, LCK, LFNG, FYN, JUND, ASAP3, GPX1, FOXN3, S1PR3, GPX3, TOP2A, SLC6A16, RHBDL3, MAP1B,
CXXC5, SDC3, RIPOR2, MN1, ADORA2B, GPC4, FKBP9, KRT8, NNMT, ASPHD2, CYTH3, ALDH6A1, NFIB, CALM1, AOPEP, GNAL, GPRC5C, CADM3, RASSF2, C6orf15, PRKCD, SOX4, C12orf76, KRT10, MRTFA,
IDH1, ARF5, MUC3B, TLCD4, HMGCR, ZNF283, RHPN2, ZNF480, CDCA8, ALPP, GPT2, TM2D2, CHD6, CCL26, NCOA1, GDI2, ABHD5, VAPB, TUBB2A, OSBPL10, C5orf46, MAB21L4, TM7SF3, PAPSS1, CTSV,
OIP5, UNC13D, SMAD6, AKR7A2, WNT11, RPS4X, PTMA, MRI1, NUAK1, JADE1, PIANP, SDC1, NCF2, NCOR1, HEBP1, DUT, NENF, TCEA2, SLAIN2, RPL12, C1orf53, FBXO2, RHOQ, CCN3, PHLDB2,
INPP5D, POGZ, PMEPA1, CYB5A, TNNT1, ZFP90, GOLM1, AKIP1, SC5D, STRA6, TK1, CASP6, ACBD7, S100A4, KLHL4, FTH1, NANOS1, XPC, GLI4, TINAGL1, CDC40, SYNPO, GXYLT2, CHRD, MGST3,
CMC2, TXNRD3, LGALSL, SEL1L3, ID2, C14orf132, DDB2, KANTR, GCLM, BEST1, HNRNPA1, NPPB, MRPL33, RPS19, ANAPC11, LANCL1, SAMHD1, BCAM, CDKN2C, NRBF2, ZNF275, ANXA8L1, ARHGAP29, SHOC1, ALDH7A1,
ABLIM1, MXRA8, MYO5B, PTCH1, LARP6, HACD1, BBS1, APLP1, MSMO1, LZTS3, CRYGS, NIPSNAP1, AARD, EPHX1, RHOA, RIMS3, PCDH17, EHD2, DSCC1, ING1, CENPC, PTPRM, BMP1, SALL2, TPGS2,
SEC61A2, RECK, DYSF, SNRPN, MED7, PEX39, CDK4, GRHPR, TIMP3, GPD2, SGPL1, AKIRIN1, RFPL4AL1, PTP4A3, EIF3F, CMBL, YPEL1, HAUS5, ZNF286A

Gene set: AD-06-OB47_10uM
Dose=10uM, N-(4-aminobutyl)-5-chloronaphthalene-2-sulfonamide, CYP2C19 gene modulator targeting CYP2C19 (Novartis, 4299)
Link: https://pubchem.ncbi.nlm.nih.gov/compound/4299
